Set: LJP006 PC3 24H-WZ-4-145-3.33
Species: Homo sapiens
Database: Enrichr library LINCS L1000 Chem Pert
Set type: genes differentially expressed after treatment with a drug or compound
Resource: https://clue.io/

Up-regulated or higher (61):
CLDN3, SEMA3C, GPRC5A, PROM1, MSLN, DSP, SPON1, IFI27, TNFRSF21, FADS3, CRIP1, LGALS3BP, PLAT, LTF, APOD, CAPN1, SERINC5, ECM1, CD52, IFIT1, ABCA8, MDK, RSAD2, IFIT3, C3,
AMIGO2, GADD45B, TOB1, ATF3, TRIM22, PTGES, AHNAK2, GABRP, XAF1, COX7A1, JCHAIN, IFI44L, HERC6, IFI6, CBR3, OAS1, MX1, ISG15, PPL, GDF15, CD44, KRT7, CD24, PSCA, KRT19,
DCN, CYP1B1, MUC16, MX2, TACSTD2, BST2, AKAP12, SERPINF1, CFB, FABP4, IFI44

Down-regulated or lower (17):
- ABHD6 (abhydrolase domain containing 6, acylglycerol lipase)
- APMAP (adipocyte plasma membrane associated protein)
- BID (BH3 interacting domain death agonist)
- CA2 (carbonic anhydrase 2)
- CADM1 (cell adhesion molecule 1)
- CCND2 (cyclin D2)
- COL1A2 (collagen type I alpha 2 chain)
- EGR1 (early growth response 1)
- EIF1AY (eukaryotic translation initiation factor 1A Y-linked)
- FABP7 (fatty acid binding protein 7)
- GZMB (granzyme B)
- MMP1 (matrix metallopeptidase 1)
- MMP12 (matrix metallopeptidase 12)
- MYLK (myosin light chain kinase)
- PSPH (phosphoserine phosphatase)
- TNIK (TRAF2 and NCK interacting kinase)
- UGT2B28 (UDP glucuronosyltransferase family 2 member B28)
